Set: Teniposide
Species: Homo sapiens
Database: Enrichr library LINCS L1000 Chem Pert Consensus Sigs
Set type: genes differentially expressed after treatment with a drug or compound
Resource: https://maayanlab.cloud/sigcom-lincs/#/Download

Up-regulated or higher (245):
RABGGTA, DDX3Y, PCNA, CCL2, CCDC90B, PPIF, BAX, DES, GSTM3, ZNF14, TIMM22, ALDH5A1, JAG1, ANXA4, ADO, TOB1, FHL1, IER3, BHLHE41, NFKBIA, PTPRU, UQCR11, ATF3, TMEM9B, ABLIM1,
AP3M2, KRT13, CYCS, PLEK2, CROT, PIDD1, TP53I3, MECOM, EIF1AY, LY6D, IMPA1, KHNYN, BEX4, KRT15, DUSP14, CHST2, ZNF79, INA, TXLNA, FUCA1, ZNF136, CYP4B1, GSS, PTGER4, SCPEP1,
SDC4, GCH1, OPTN, TIGAR, ZNF195, GTF2B, MICALL1, SFN, FASTKD5, FAM162A, TCN1, MDM2, RPP38, LCMT2, LAMC2, CCNG1, BTBD3, OLFML2A, YBX3, HLX, CCNE1, XPC, CCL5, CLNS1A, LGALS3BP,
KLF4, KRT6B, ISCU, KRT17, SLC25A4, TRIM29, ZNF140, PMAIP1, CADM1, GADD45A, AFG2B, GSPT2, FABP4, DKK3, CCNE2, TRIM22, PPP1R3C, MAOA, ABCF3, IP6K2, HLA-B, ZNF45, MPO, IER5, HSPB8,
JUN, PDGFA, KRT14, ZNF266, TNFAIP3, LIG1, DDB2, SYNM, CSTA, DEGS1, PVALB, BTG2, IRF1, FDXR, DDT, IFI27, FEZ1, WSB2, SDHD, FZD6, SPATA20, RANBP6, FOSL1, KLF10, SGK1,
EED, TNFSF10, NADSYN1, ACTA2, CKB, COL11A1, ABCB6, FGFR3, SESN1, APOL1, EPHA2, MEIS1, MSMB, REG1A, CXCL10, BTG3, CD83, APOL2, MAF, KRT16, SOCS1, NINJ1, CLEC2B, PLK3, IRF9,
VAMP1, ANKRA2, NAT1, KRT6A, COL7A1, JUNB, KLHL9, TNFRSF10B, SAMM50, TRIM21, CD9, THUMPD2, RAB5IF, RPS27L, ANOS1, FOSB, COPS8, SIK1, SERPINB5, SDR39U1, NECAP1, PHLDA3, KEAP1, CLU, FEM1C,
RFX5, KDM5D, BLCAP, CASP8, INPP1, RELB, SLC20A1, SLC6A8, STK38L, TRIM68, CCDC92, SNAI2, TAF7, FXYD3, ATP5PF, PRAME, KRT5, TP63, NKX3-1, DNAJB2, ZMAT3, CXCL11, TAP1, MYRF, S100A2,
MXRA5, TCEAL1, SLFN12, FAS, ZBED5, RGCC, CYB5R1, GPR87, RTP4, ZDHHC11, DHRS2, HLA-F, BCL2L1, GADD45B, CD69, PLXNA1, GSTP1, SCAND1, ID1, POMGNT1, S100A8, CXADR, EGR2, CDKN1A, COL4A5,
SEMA3C, TRIAP1, LIMK2, PTGS2, LTB, AEN, CXCL8, COQ9, BEX3, NDUFB1, PERP, TIMM8B, ADAM28, HLA-A, BIRC3, TM2D1, EPS8L2, SLC35E3, RPS4Y1, LAMB3

Down-regulated or lower (246):
ACSL4, ADCY9, ADGRE5, ADGRF5, AGAP1, AGO2, AK4, AKAP12, ALCAM, AMMECR1, ANKRD10, ANKRD28, ANP32E, APOBEC3B, ARHGAP17, ARID1A, ARL6IP1, ARPP21, ASPM, ATAD2, AURKA, AURKB, BIRC5, BSG, BUB1,
BUB1B, CALB1, CALR, CARHSP1, CBX5, CCNA2, CCNB1, CCNB2, CCNF, CDC20, CDC25B, CDC25C, CDCA3, CDCA8, CDK1, CDK19, CDKN3, CDR2, CENPA, CENPE, CENPF, CEP55, CIT, CKAP2, CKAP5,
CKS1B, CKS2, CP, CRABP1, CREB3L2, CRIP1, CRYM, CXCL6, DBF4, DEPDC1, DHCR24, DLGAP5, DPP4, DPYD, ECT2, EFEMP1, EIF5A, ELOVL6, EMP2, ENO1, ENPEP, EPS8, ERG, ESPL1, FABP1,
FASN, FDFT1, FERMT2, FGF13, FKBP11, FNDC3B, FOXJ3, FOXM1, FXYD5, FYN, GLDC, GLIPR1, GNB1, GPSM2, GRB10, GRB14, GREB1, GRIA2, GTSE1, HAS2, HJURP, HMG20B, HMGA1, HMGB2, HMGB3,
HMMR, HMOX1, HNRNPA2B1, HOXC6, HSPA1A, IGF2BP2, IGF2BP3, IGFBP1, IGFBP4, IGFBP5, IMPA2, INSIG1, ITPR3, JCHAIN, JMJD6, JPT1, KIF11, KIF14, KIF15, KIF18A, KIF18B, KIF20A, KIF22, KIF23, KIF4A,
KIFC1, KPNA2, KRAS, LBR, LDB2, LMNB1, LPP, MAD2L1, MALL, MAZ, MBNL1, MCUB, MDFIC, MELK, MGLL, MKI67, MSMO1, MT1E, MT1F, MT1G, MT1H, MYBL1, MYO10, MYO1D, NCAPG,
NCAPG2, NCAPH, NCOA3, NDC80, NEIL3, NEK2, NES, NF1, NHERF1, NMU, NNMT, NPY1R, NR2F2, NRGN, NRP1, NUSAP1, OIP5, PAH, PAK4, PARPBP, PBK, PCK1, PCSK1, PDE2A, PDGFRA,
PEG10, PENK, PIMREG, PIP4K2A, PITPNC1, PLA2G2A, PLCB1, PLIN2, PLK1, PLPPR1, PPP2R5C, PRC1, PRKCB, PROM1, PSRC1, PTMS, PTTG1, QPRT, RACGAP1, RAP2A, RAPGEF5, RBPMS, RHOBTB3, S100P, SAP30,
SASH1, SATB2, SCD, SERPINA3, SF3A2, SLC25A13, SLIT2, SMC4, SNRPA, SPAG5, SPC25, SPTAN1, SYT1, TAC1, TACC3, TBL1X, TBL1XR1, TCF7L2, TFF3, TFPI, TGFB1, THSD7A, TKT, TM4SF1, TMSB15A,
TNC, TOP2A, TOX3, TPBG, TPM4, TPX2, TRIB3, TROAP, TTK, TULP4, TXNRD1, UBE2C, UBE2S, UGCG, UGDH, WASL, XYLT1, YES1, YWHAE, YWHAZ, ZHX2
